Organism: Homo sapiens
Source: Harmonizome dataset Tahoe Therapeutics Tahoe 100M Perturbation Atlas
Set type: drug perturbation
Association: gene-drug perturbation associations by differential expression of gene following drug perturbation
Measurement: gene expression by RNA-seq

Increased expression (100):
- COL6A3 (collagen type VI alpha 3 chain)
- EXT1 (exostosin glycosyltransferase 1)
- VEGFA (vascular endothelial growth factor A)
- MYH9 (myosin heavy chain 9)
- AHNAK (AHNAK nucleoprotein)
- FN1 (fibronectin 1)
- ENO1 (enolase 1)
- PLOD2 (procollagen-lysine,2-oxoglutarate 5-dioxygenase 2)
- CD44 (CD44 molecule (IN blood group))
- HSP90AA1 (heat shock protein 90 alpha family class A member 1)
- HSP90AB1 (heat shock protein 90 alpha family class B member 1)
- ITGA2 (integrin subunit alpha 2)
- FNDC3B (fibronectin type III domain containing 3B)
- CALR (calreticulin)
- MBNL1 (muscleblind like splicing regulator 1)
- ACTG1 (actin gamma 1)
- HMGA2 (high mobility group AT-hook 2)
- POTEF (POTE ankyrin domain family member F)
- SPOCK1 (SPARC (osteonectin), cwcv and kazal like domains proteoglycan 1)
- PDLIM5 (PDZ and LIM domain 5)
- CDH13 (cadherin 13)
- ZBTB38 (zinc finger and BTB domain containing 38)
- WWTR1 (WW domain containing transcription regulator 1)
- DCBLD2 (discoidin, CUB and LCCL domain containing 2)
- EDIL3 (EGF like and discoidin domains 3)
- EEF2 (eukaryotic translation elongation factor 2)
- ASPH (aspartate beta-hydroxylase)
- LAMC1 (laminin subunit gamma 1)
- NKAIN3 (sodium/potassium transporting ATPase interacting 3)
- LDHA (lactate dehydrogenase A)
- HIVEP2 (HIVEP zinc finger 2)
- PABPC1 (poly(A) binding protein cytoplasmic 1)
- HSPA8 (heat shock protein family A (Hsp70) member 8)
- PICALM (phosphatidylinositol binding clathrin assembly protein)
- SLC4A7 (solute carrier family 4 member 7)
- EIF4G2 (eukaryotic translation initiation factor 4 gamma 2)
- FTH1 (ferritin heavy chain 1)
- PSD3 (pleckstrin and Sec7 domain containing 3)
- ATP2B4 (ATPase plasma membrane Ca2+ transporting 4)
- STAT1 (signal transducer and activator of transcription 1)
- MAP4K4 (mitogen-activated protein kinase kinase kinase kinase 4)
- MSN (moesin)
- VCL (vinculin)
- MYO10 (myosin X)
- ALCAM (activated leukocyte cell adhesion molecule)
- GLIS3 (GLIS family zinc finger 3)
- ECE1 (endothelin converting enzyme 1)
- DPYSL3 (dihydropyrimidinase like 3)
- IGFBP7 (insulin like growth factor binding protein 7)
- MAP1B (microtubule associated protein 1B)
- EIF4A1 (eukaryotic translation initiation factor 4A1)
- NAV1 (neuron navigator 1)
- CDH2 (cadherin 2)
- PARP14 (poly(ADP-ribose) polymerase family member 14)
- FAT1 (FAT atypical cadherin 1)
- P4HB (prolyl 4-hydroxylase subunit beta)
- IMMP2L (inner mitochondrial membrane peptidase subunit 2)
- JAG1 (jagged canonical Notch ligand 1)
- LHFPL2 (LHFPL tetraspan subfamily member 2)
- RPL3 (ribosomal protein L3)
- APP (amyloid beta precursor protein)
- TEAD1 (TEA domain transcription factor 1)
- IL6ST (interleukin 6 cytokine family signal transducer)
- PDIA6 (protein disulfide isomerase family A member 6)
- SDC2 (syndecan 2)
- CTSB (cathepsin B)
- MACF1 (microtubule actin crosslinking factor 1)
- INHBA (inhibin subunit beta A)
- SVIL (supervillin)
- HDAC9 (histone deacetylase 9)
- COL4A1 (collagen type IV alpha 1 chain)
- MT1X (metallothionein 1X)
- EIF2AK2 (eukaryotic translation initiation factor 2 alpha kinase 2)
- SFPQ (splicing factor proline and glutamine rich)
- DST (dystonin)
- AXL (AXL receptor tyrosine kinase)
- PLSCR1 (phospholipid scramblase 1)
- PDE4D (phosphodiesterase 4D)
- MICAL2 (microtubule associated monooxygenase, calponin and LIM domain containing 2)
- FBN1 (fibrillin 1)
- ST3GAL1 (ST3 beta-galactoside alpha-2,3-sialyltransferase 1)
- SLC25A51 (solute carrier family 25 member 51)
- YWHAZ (tyrosine 3-monooxygenase/tryptophan 5-monooxygenase activation protein zeta)
- FBXL7 (F-box and leucine rich repeat protein 7)
- LPP (LIM domain containing preferred translocation partner in lipoma)
- SP100 (SP100 nuclear body protein)
- CLIC4 (CLIC family member 4)
- VCAN (versican)
- NFATC2 (nuclear factor of activated T cells 2)
- NOTCH2 (notch receptor 2)
- VPS13B (vacuolar protein sorting 13 homolog B)
- LNPEP (leucyl and cystinyl aminopeptidase)
- HSPD1 (heat shock protein family D (Hsp60) member 1)
- IRAK2 (interleukin 1 receptor associated kinase 2)
- MAGI2 (membrane associated guanylate kinase, WW and PDZ domain containing 2)
- FOXP1 (forkhead box P1)
- JAK2 (Janus kinase 2)
- ZNF644 (zinc finger protein 644)
- SRRM2 (serine/arginine repetitive matrix 2)
- ADAM9 (ADAM metallopeptidase domain 9)

Decreased expression (100):
- NDRG1 (N-myc downstream regulated 1)
- IGFBP3 (insulin like growth factor binding protein 3)
- HSPA5 (heat shock protein family A (Hsp70) member 5)
- IER3 (immediate early response 3)
- TIMP3 (TIMP metallopeptidase inhibitor 3)
- COL1A1 (collagen type I alpha 1 chain)
- TGFBI (transforming growth factor beta induced)
- CADM1 (cell adhesion molecule 1)
- HSP90B1 (heat shock protein 90 beta family member 1)
- FTL (ferritin light chain)
- CAVIN1 (caveolae associated protein 1)
- CXCL8 (C-X-C motif chemokine ligand 8)
- RPL35A (ribosomal protein L35a)
- COL1A2 (collagen type I alpha 2 chain)
- TPT1 (tumor protein, translationally-controlled 1)
- NAMPT (nicotinamide phosphoribosyltransferase)
- PTMA (prothymosin alpha)
- RPS8 (ribosomal protein S8)
- LOXL2 (lysyl oxidase like 2)
- RPL37A (ribosomal protein L37a)
- WSB1 (WD repeat and SOCS box containing 1)
- TMSB10 (thymosin beta 10)
- ERO1A (endoplasmic reticulum oxidoreductase 1 alpha)
- ADM (adrenomedullin)
- PDE10A (phosphodiesterase 10A)
- RPS12 (ribosomal protein S12)
- ADAMTS6 (ADAM metallopeptidase with thrombospondin type 1 motif 6)
- GNAS (GNAS complex locus)
- RPS6 (ribosomal protein S6)
- VIM (vimentin)
- LOX (lysyl oxidase)
- RPL11 (ribosomal protein L11)
- KDM3A (lysine demethylase 3A)
- P4HA2 (prolyl 4-hydroxylase subunit alpha 2)
- TM4SF1 (transmembrane 4 L six family member 1)
- ELL2 (elongation factor for RNA polymerase II 2)
- EIF1 (eukaryotic translation initiation factor 1)
- RRBP1 (ribosome binding protein 1)
- FGFR1 (fibroblast growth factor receptor 1)
- TPM4 (tropomyosin 4)
- GOLGA4 (golgin A4)
- GFPT1 (glutamine--fructose-6-phosphate transaminase 1)
- ANKHD1 (ankyrin repeat and KH domain containing 1)
- ZNF292 (zinc finger protein 292)
- KCNMA1 (potassium calcium-activated channel subfamily M alpha 1)
- RPL12 (ribosomal protein L12)
- F3 (coagulation factor III, tissue factor)
- HLA-B (major histocompatibility complex, class I, B)
- COL5A1 (collagen type V alpha 1 chain)
- LAMB3 (laminin subunit beta 3)
- DLG1 (discs large MAGUK scaffold protein 1)
- RPL26 (ribosomal protein L26)
- RPS24 (ribosomal protein S24)
- SPAG9 (sperm associated antigen 9)
- TRIO (trio Rho guanine nucleotide exchange factor)
- MT2A (metallothionein 2A)
- OGA (O-GlcNAcase)
- RPL13A (ribosomal protein L13a)
- SERPINE2 (serpin family E member 2)
- GAPDH (glyceraldehyde-3-phosphate dehydrogenase)
- RPL31 (ribosomal protein L31)
- LMAN1 (lectin, mannose binding 1)
- ABI3BP (ABI family member 3 binding protein)
- RPS27A (ribosomal protein S27a)
- RAB1A (RAB1A, member RAS oncogene family)
- NAP1L1 (nucleosome assembly protein 1 like 1)
- RPL9 (ribosomal protein L9)
- BHLHE40 (basic helix-loop-helix family member e40)
- RPL37 (ribosomal protein L37)
- RPL38 (ribosomal protein L38)
- DDIT4 (DNA damage inducible transcript 4)
- RPS3 (ribosomal protein S3)
- STC1 (stanniocalcin 1)
- RPLP1 (ribosomal protein lateral stalk subunit P1)
- BTG1 (BTG anti-proliferation factor 1)
- RLF (RLF zinc finger)
- RABGEF1 (RAB guanine nucleotide exchange factor 1)
- RAB2A (RAB2A, member RAS oncogene family)
- KPNB1 (karyopherin subunit beta 1)
- PTP4A2 (protein tyrosine phosphatase 4A2)
- MARCKS (myristoylated alanine rich protein kinase C substrate)
- UGDH (UDP-glucose 6-dehydrogenase)
- RPS20 (ribosomal protein S20)
- TTC3 (tetratricopeptide repeat domain 3)
- CALM1 (calmodulin 1)
- ZMYND8 (zinc finger MYND-type containing 8)
- SLC25A36 (solute carrier family 25 member 36)
- MARCHF6 (membrane associated ring-CH-type finger 6)
- SLC25A37 (solute carrier family 25 member 37)
- RBM39 (RNA binding motif protein 39)
- FBXO32 (F-box protein 32)
- ATP13A3 (ATPase 13A3)
- RPS25 (ribosomal protein S25)
- KDM4B (lysine demethylase 4B)
- RTN4 (reticulon 4)
- GARS1 (glycyl-tRNA synthetase 1)
- POLR2A (RNA polymerase II subunit A)
- SLC39A14 (solute carrier family 39 member 14)
- ABCA1 (ATP binding cassette subfamily A member 1)
- TMEM41B (transmembrane protein 41B)

Gene set: ETC-206_HS-578T
ETC-206 perturbation in HS-578T cell line (Tahoe Therapeutics)
